Organism: Homo sapiens
Source: Harmonizome dataset NIBR DRUG-seq U2OS MoA Box Gene Expression Profiles
Set type: drug perturbation
Association: gene-drug perturbation associations by differential expression of gene following drug perturbation
Measurement: gene expression by RNA-seq

Increased expression (181):
COX8A, TSPO, HMGA1, NDUFAF8, RPL18, RPL37A, ATOX1, GAPDH, NDUFA9, LMNA, RABAC1, VPS28, RPL18A, RPS15, EIF6, PHPT1, FAAP20, KRT17, TIMM17B, SEC61A1, RPS27, RHOG, SNRPB, RPL41, BOP1,
CST3, COX6B1, SCAND1, NDUFB10, CCDC85B, MICOS13, ROMO1, RPL8, EIF5AL1, LSM7, ASAH1, GALE, TMEM258, NDUFB7, CDC34, TIMP1, RNF145, TBCB, C19orf33, GUK1, SSNA1, UBA52, POLR2E, KRT18, TAGLN,
GADD45GIP1, IMP4, MZT2B, BCL7C, HSD17B10, NHP2, CDPF1, VGF, RPL28, ZNF593, ASL, LOC112694756, RPL38, RPLP2, NF2, MFSD2B, ARL2, PSMD12, ATP6V1F, ZNHIT1, NAA10, SHISA5, CISD3, NIBAN2, PLEC,
PDLIM4, MTLN, EHD1, PUSL1, PEX16, RPLP1, RPS3, EMP3, TGM2, SLC3A2, TMEM109, FAM174C, P4HB, NDUFA13, ZYX, CSRP1, SNX8, SLC52A2, MPG, TSPAN4, LY6E, MYDGF, SRMS, KRT81, YIF1B,
EIF4EBP1, PYCR1, CD320, CUEDC2, SCAMP3, TXNRD2, SPNS1, TECR, RSL1D1, PTGES2, MFGE8, SDC4, AP2S1, FUOM, PLXNB2, INTS11, FDXR, TRAP1, MT2A, PTOV1, MRPS34, YDJC, CLPTM1, PPDPF, FES,
NT5C, CAVIN1, YIF1A, CIAO2B, PKMYT1, SSR4, PEX14, ATP5F1D, A1BG, RPL36, GAMT, MVP, ASPSCR1, CDC37, CCNI, MAP2K2, POMGNT1, TOMM40, S100A2, PHLDA3, TPM2, PPP4C, IMPDH2, METRN, LGALS1,
DNASE1, SEMA7A, UPP1, BAG6, POLD2, RPL35A, GPS1, EGFL7, UBB, EXOSC4, VTA1, ALKBH7, ADRM1, TRPM2, TIMM13, PSMD3, TRABD, ZNRD2, NDUFS7, DLGAP4, CIB1, SNRPD2, IPO4, DNLZ, WDR18,
MRPL14, NDUFA3, UQCC3, MT1E, CNFN, TMEM9

Decreased expression (185):
ARL6IP1 TPT1 TPM1 TMSB4X LRRC37B RRM2 VAMP7 GNAS UBE2E3 ANLN NFKBIA RPL4 RPS4X KTN1 CLPTM1L VIM EID1 MTHFD2 PLIN4 SRSF3 RPS8 FTH1 RPL5 PHLDB2 CNN3
TYMS NHSL2 TGIF1 CAV1 RNF11 XPO1 DHRS2 RPS6 TNPO1 MRFAP1 FSTL1 TAF9 NAP1L1 ANXA7 RPL6 RHOA B2M EZH2 RBPJ EEF1A1 TRIM37 STMN1 TAF11 RPL15 RXYLT1
SMIM12 MCUB SND1 GOLGA4 KRT10 PPP1CC ARPC5 VTI1B SPG21 PRAME FEN1 SENP1 PCLAF SUMO2 NIPSNAP2 EIF4G2 APOBEC3B EIF1 YWHAQ CFH SAV1 TLK2 FBXL3 SUN3 EIF4A2
SARAF ZWINT URI1 FKBP1A STIL PCLO PGK1 EIF3L PON2 KMT2E RPL12 DBI CCT6A RHOBTB3 RPS3A DONSON CMAS PINK1 RAN LSM5 MCM3 MATR3 MAGEF1 BEST1 SRSF2
SMAD7 CALM1 CDKN2C TARDBP HACD3 FBXO5 ADNP CACYBP NDN KIF5B WTAP UBE2T CDKN2D OSBPL10 FBXO11 RPS20 FAM3C POLR1A MAGEA1 TPST2 LSM14A TFG TMED10 NUDCD2 ZNHIT3
RHOU OSTC AMZ2 SVIP RINT1 GLO1 ANXA5 GTF2A2 CEP85 RPL9 STX16 NR1D2 C8orf76 MUSK CROT NBEAL1 PRKRA HENMT1 DUT HMGN3 SRSF9 RPS12 RTRAF SLC61A1 UBQLN1
TELO2 SAP130 RPL23 DTL KATNBL1 PRKD3 C12orf75 MED28 CRLS1 YY1 AP3S1 SEPTIN2 PDCD5 SLC30A9 DHX29 SRP14 UFC1 RNF144A JPT1 LAMTOR5 MAEA TMPO FKBP1C IMMT CDA
PAPOLA ILF2 BIRC5 CYB5A LCLAT1 PCGF5 XRN2 HOMER1 CYCS PGM3

Set: BF-00-PE90_10uM
Dose=10uM, Cambridge id 5572089, Potassium Channel Activators; ABCG2) Inhibitors;Breast Cancer-Resistant Protein (BCRP targeting ABCG2 (Novartis, 870301)
Link: https://pubchem.ncbi.nlm.nih.gov/compound/870301
